Set: CRCGN008_HEPG2_24H:D18
Species: Homo sapiens
Database: Harmonizome dataset Carcinogenome Chemical Perturbation Carcinogenicity Signatures
Description: o-nitrosotoluene 1.28 um perturbation at 24 h in HEPG2 (Carcinogenome)
Set type: small molecule perturbation
Association: gene-small molecule perturbation associations by differential expression of gene following small molecule perturbation
Measurement: gene expression by L1000 assay

Increased expression (27):
- UBQLN2 (ubiquilin 2)
- PLS1 (plastin 1)
- DYNLT3 (dynein light chain Tctex-type 3)
- PPARG (peroxisome proliferator activated receptor gamma)
- CLPX (caseinolytic mitochondrial matrix peptidase chaperone subunit X)
- PRKCH (protein kinase C eta)
- NMU (neuromedin U)
- GPER1 (G protein-coupled estrogen receptor 1)
- SSBP2 (single stranded DNA binding protein 2)
- ABHD6 (abhydrolase domain containing 6, acylglycerol lipase)
- SNAP25 (synaptosome associated protein 25)
- APBB2 (amyloid beta precursor protein binding family B member 2)
- CYCS (cytochrome c, somatic)
- CHN1 (chimerin 1)
- GPATCH8 (G-patch domain containing 8)
- LPAR2 (lysophosphatidic acid receptor 2)
- ADAT1 (adenosine deaminase tRNA specific 1)
- PLSCR3 (phospholipid scramblase 3)
- EIF1B (eukaryotic translation initiation factor 1B)
- CDC45 (cell division cycle 45)
- SCG5 (secretogranin V)
- SCRN1 (secernin 1)
- TSR2 (TSR2 ribosome maturation factor)
- DCUN1D4 (defective in cullin neddylation 1 domain containing 4)
- ZNF589 (zinc finger protein 589)
- UBA5 (ubiquitin like modifier activating enzyme 5)
- DNAJC15 (DnaJ heat shock protein family (Hsp40) member C15)

Decreased expression (32):
- KDM3A (lysine demethylase 3A)
- MRPS2 (mitochondrial ribosomal protein S2)
- THAP11 (THAP domain containing 11)
- FASTKD5 (FASTK mitochondrial RNA regulator 5)
- HERPUD1 (homocysteine inducible ER protein with ubiquitin like domain 1)
- NGRN (neugrin, neurite outgrowth associated)
- IARS2 (isoleucyl-tRNA synthetase 2, mitochondrial)
- LDHD (lactate dehydrogenase D)
- NRIP1 (nuclear receptor interacting protein 1)
- CCNB2 (cyclin B2)
- PRPF4 (pre-mRNA splicing tri-snRNP complex factor PRPF4)
- ST6GALNAC2 (ST6 N-acetylgalactosaminide alpha-2,6-sialyltransferase 2)
- ALDH1A1 (aldehyde dehydrogenase 1 family member A1)
- OXA1L (OXA1L mitochondrial inner membrane insertase)
- PPP1R26 (protein phosphatase 1 regulatory subunit 26)
- FHL2 (four and a half LIM domains 2)
- UBAC1 (UBA domain containing 1)
- NELFB (negative elongation factor complex member B)
- ERO1A (endoplasmic reticulum oxidoreductase 1 alpha)
- XYLT2 (xylosyltransferase 2)
- RFC2 (replication factor C subunit 2)
- SURF2 (surfeit 2)
- HDHD5 (haloacid dehalogenase like hydrolase domain containing 5)
- ASAH1 (N-acylsphingosine amidohydrolase 1)
- EDF1 (endothelial differentiation related factor 1)
- UBTD1 (ubiquitin domain containing 1)
- PDE4B (phosphodiesterase 4B)
- FBXO34 (F-box protein 34)
- COQ4 (coenzyme Q4)
- ATP6V1G1 (ATPase H+ transporting V1 subunit G1)
- METTL25B (methyltransferase like 25B)
- TOR1B (torsin family 1 member B)
